Set: LAMA5
Species: Homo sapiens
Database: Harmonizome dataset CM4AI KOLF21J CRISPRi Gene Perturbation Atlas
Description: laminin, alpha 5. This gene encodes one of the vertebrate laminin alpha chains. Laminins, a family of extracellular matrix glycoproteins, are the major noncollagenous constituent of basement membranes. They have been implicated in a wide variety of biological processes including cell adhesion, differentiation, migration, signaling, neurite outgrowth and metastasis. Laminins are composed of 3 non identical chains: laminin alpha, beta and gamma (formerly A, B1, and B2, respectively) and they form a cruciform structure consisting of 3 short arms, each formed by a different chain, and a long arm composed of all 3 chains. Each laminin chain is a multidomain protein encoded by a distinct gene. The protein encoded by this gene is the alpha-5 subunit of of laminin-10 (laminin-511), laminin-11 (laminin-521) and laminin-15 (laminin-523). [provided by RefSeq, Jun 2013] (NCBI Entrez Gene Database, 3911)
Set type: gene perturbation
Association: gene-gene perturbation associations by differential expression of gene A following perturbation of gene B
Measurement: gene expression by RNA-seq

Increased expression (236):
MS4A6E PNMA5 TMEM100 LILRB3 TUBB1 SCNN1G SLC30A4 SHCBP1L TAL1 TRIM74 TRIM77 PRODH2 RAX PDIA2 OR5P3 HMGCLL1 NYAP2 SLC5A8 KLRK1 CYP2A13 NXPH3 FABP1 ADRB2 MUC6 SLC39A5
RFPL3 UBE2NL KLLN SPACA1 FAM9C FAM9B SGCG PRSS22 NFE2 CD38 ABRA BHMT2 SPMAP1 NAA11 GCKR NOTUM GNAT3 FSCN2 OR2AJ1 TMEM217 GAGE12J SHE NPIPA8 GNRH2 ISLR2
CSNK2A2IP DEPP1 CCN3 H1-6 CLDN16 PNLIPRP2 DUSP8 DNAAF1 C20orf202 TBC1D3B LMNTD1 PLAAT4 CCN5 GK3 TEX51 DDX59-AS1 RPS21-DT ZNF593OS H4C12 TMEM238L LHFPL7 SEPTIN12 VXN CLXN TTR
TSPAN8 IL31RA CLDN5 PCDHB12 PCDHA3 PCDHA2 OR2A1 PVRIG FPR1 TBX20 SYCP2 OR8D4 CD79A CBLN3 HTR3C GATA1 CLEC6A RNF183 CDKN2A CCR4 OR2L2 MIA PDE1B UROC1 MEP1B
C2CD4A UBQLN3 FCRLB SIGLEC16 CTAGE15 SOSTDC1 SUPT20HL1 NCR3 HBE1 CYP8B1 ARHGAP20 MYF6 AKR7A3 C22orf15 FBXO39 MBOAT4 CFAP126 ZC3H12D OR2V2 TH CGB2 PCDHGA3 TRIM55 ISLR CHI3L1
MAB21L1 CD248 ALKBH7 CER1 CFAP47 NPBWR1 PKDREJ ADAM8 SLC17A8 SCML4 HSPA1L NAT2 SMYD1 DCAF8L2 ITGA8 VWA7 OR10A3 APOL6 GALNT15 ST18 HEPN1 SFTA2 EVI2A BHLHA15 PADI6
ANXA1 ART1 ANGPTL5 GPD1 PASD1 SLC7A4 NUTM2B COL11A2 PLA2G2C OTP PRSS57 CASQ1 ECM1 CCNA1 TBC1D21 TBC1D28 NUTM2D CCDC70 POU4F1 CLEC18B LMX1A ALOX5AP MYO7A POPDC3 NPY5R
ZNF652 CDS2 ASB7 SPECC1 PELO TRIM54 CCR10 CENPK GPR18 CDH18 PLOD3 TP53I3 FRMD5 RAB11A SAMM50 SLC24A5 COMMD4 UBQLN1 IMMT MAMDC4 UBXN10 SUSD1 RGL4 ESR1 RBM43
CHLSN NXPE3 EFHD1 LIFR ATP6V1B2 ADRA2C TSPEAR WNK4 UGT1A8 MAP1S RHOQ TINAGL1 CHMP2A ZNF184 KANSL1 DPM1 FERMT1 PRKAA2 ZNF436 LDLRAD4 RAB8B PRKCI FKRP ACACB GBX2
PRSS27 P2RX7 TTBK1 MYLK4 G0S2 DGCR6L ELAPOR1 WFDC3 MAIP1 BCOR VWA2

Decreased expression (103):
STARD6 ADGRG3 SCARA5 OR2A25 CLN6 GAD1 NDUFB7 VWC2L OTOA LYNX1 SLC26A8 SPMIP10 LTBP2 MAP1LC3C ARHGDIG PIGZ MYBPHL SPOCK1 CDKL4 CD8B C8orf48 IGSF9 FNDC11 TMEM132E SERPINB7
TREH PSKH2 RASGRP3 C22orf42 GABRD PLAT ODAD3 UCMA TOR3A IRS4 UBFD1 SPDYE2 CNOT11 ZNF641 FAT3 GRK7 MTRR RNF227 ARL15 C3orf70 BATF3 WBP2NL MRPL57 ZBTB24 TFR2
BTBD6 SEC14L2 ACTR2 FCF1 IKZF3 LINGO3 YTHDF3 CARMIL2 LAG3 LIPG H1-0 SMTNL1 TTC39C TUFT1 ZNF212 DHRS2 ZMAT1 STK17B E2F1 SCAMP2 SEMA5A RGMB VAMP8 FBXO7 ABHD10
PANK1 LRRC75A EEF1AKMT3 RIMOC1 UBA5 NCLN STX6 TUBB2A RAB11FIP1 TOP1 PSMB9 P4HA3 LYPLA2 RPL41 LAMA5 ZNF665 PPID C1orf198 MEF2C CHRM5 NADK PLEKHA6 RBM12B RHEB CACNG7
GADD45B NEK5 EIF4ENIF1
